SQSTM1
Homo sapiens, CM4AI KOLF21J CRISPRi Gene Perturbation Atlas, Harmonizome

Up-regulated genes (196):
ABHD13, ACSL5, ACVRL1, ADH1A, AGBL1, AGTR1, AHSG, AOC1, APOA2, APOL6, ARMCX5-GPRASP2, BMP3, BRDT, C10orf53, C17orf113, C3orf22, CALHM3, CCDC124, CCN6, CER1, CFAP276, CFAP52, CFB, CHRNA1, CIMIP7,
CLEC18C, CLEC9A, CMTM2, CNOT4, CRYBB2, CSF1R, CTSS, CUEDC2, CYBB, CYP4A22, DBH, DNAJC5G, DSG1, ENDOU, EPGN, ERAP2, F2RL2, FABP1, FBXW10, FIBCD1, FLI1, FNDC1, FRG2C, GBP2, GBP4,
GDPGP1, GOLGA6C, GOLGA6D, GOLM1, GP1BB, GRIN1, GSTM3, GYPB, H2AC1, H3-5, HAPLN4, HKDC1, HMGCS2, HNRNPLL, HTR3D, IGBP1C, IL22RA1, IL9R, IRX1, IRX4, ISM2, JAML, KANSL3, KCNA5, KCNC2,
KCNK10, KCNT1, KIAA2012, KLHL33, LCT, LDHC, LINGO4, LMX1A, LPA, LRRD1, LST1, LTF, MAB21L3, MBNL1, METAP2, MFN1, MIA, MICU1, MISP, MLC1, MS4A14, MTMR11, MYO1G, NAA11, NECTIN4,
NFAM1, NHLRC1, NKX2-6, NPAP1, NR2C2AP, NR5A1, NTRK2, OC90, OCSTAMP, OR13G1, OR52E5, OR52N4, P2RY2, PARP6, PBOV1, PCDHGA4, PDE6A, PGA3, PGAM1, PHIP, PHOSPHO1, PIGC, PLEKHD1, PPCS, PPP1R3G,
PRDM16, PRDX2, PRKCB, PRR35, PRSS57, PTPN20, QRFP, REELD1, RGPD5, RGS8, RNF222, RNPS1, RPS26, RRP1B, RTP4, SCGB3A1, SDR16C5, SEC14L2, SEPHS1, SERPINB2, SGSM3, SKOR1, SLC22A11, SLC25A31, SLC35H1,
SLC38A3, SLC4A1, SLC6A17, SLITRK1, SLX1A, SMCO1, SORT1, SP9, SPAM1, SPEF1, SPMIP11, SPRY1, SRFBP1, ST6GALNAC2, SYNE3, TAF2, TAF9B, TBC1D10C, TDRD9, TFEC, TIMM10, TM4SF5, TMBIM6, TMEM150A, TMEM184B,
TMEM270, TMEM86B, TNFRSF9, TNFSF15, TNFSF8, TP53AIP1, TRABD2A, TRIB1, TRIM31, TRIM74, TSHB, TYR, WDR90, XCL1, YWHAH, ZFR2, ZIC4, ZNF132, ZNF648, ZNF726, ZZEF1
